Organism: Mus musculus
Source: Enrichr library RNAseq Automatic GEO Signatures Mouse
Set type: genes differentially expressed between conditions of a GEO RNA-seq study

Up-regulated or higher (250):
2210408I21Rik, 5730409E04Rik, Abi2, Acot6, Add3, Adgrf1, Afap1l1, Ago4, Aldh6a1, Arl13b, Arl5a, Armcx2, Bcas3, Bcl7c, Bet1, Bex2, Bgn, Brdt, Ccnd3, Cdadc1, Cdc42ep4, Cdk1, Cenpm, Cep126, Chn2,
Cib2, Cldn7, Clk1, Clu, Cnot6, Col16a1, Col17a1, Col25a1, Col4a2, Cped1, Crispld2, Cyb561, Cyp39a1, Dbt, Dcbld1, Dcdc5, Dennd5b, Dhfr, Dlc1, Dmrta2, Dmxl2, Dop1a, Dpyd, Dynlt1a, Dzip1,
Eci2, Ednra, Efs, Eif4e3, Elovl4, Emilin1, Emilin2, Eml4, Enpp3, Epor, Etfa, Exoc3l4, Exosc3, Ezh1, Fam111a, Fam117a, Fam178b, Fam221a, Fance, Fbn2, Fkbp10, Frmd7, Fzd2, Gatd3a, Gcat,
Gcnt4, Gem, Gfpt2, Gli2, Gm10409, GM11518, Gm3020, Gm3667, Gng11, Gramd1b, Gstm2, Haus7, Hcfc2, Hdac1, Hddc3, Hdgfl3, Hmgb2, Hmgn3, Hmgn5, Hsf4, Icam2, Ift57, Il11ra1, Il17rc, Inka1,
Ints14, Ints6l, Iqcb1, Itga1, Jam3, Jup, Kctd12b, Klhl12, Klhl22, Kyat3, Lhfpl1, Lmo7, Map2k3, Map3k6, Mapkbp1, Meiob, Meox1, Metap1d, Mical1, Mis18a, Mnd1, Mpdz, Mrc2, Msrb2, Mtf2,
Mypop, N4bp3, Nbdy, Nck1, Nfatc4, Nfyc, Nid2, Notch2, Nrp1, Nt5c3b, Nynrin, P3h3, Parp8, Pcbd1, Pced1b, Pcolce, Pcyt1a, Pdcd4, Pde4a, Pde7b, Pdgfrb, Peg10, Pign, Pla2g4a, Plekhs1,
Plin3, Plscr1, Plscr4, Plvap, Pnrc2, Poc1b, Pole3, Polr1h, Ppm1k, Ppp1cc, Mbp, Prkd3, Pros1, Prtg, Ptk7, Tns1, Rab13, Rabgap1l, Rasa1, Rbms3, Rbpms, Rcbtb1, Rcl1, Rcn3, Rcsd1,
Reck, Rgl3, Rhobtb3, Rhoj, Rmnd5a, Rnaseh2b, Rnf168, Robo2, Rpia, Rprd1b, Rtl5, Samd14, Samd15, Samd5, Scarb2, Scml4, Sec16b, Serinc2, Sh2b3, Shd, Shfl, Slbp, Slc15a2, Slc43a3, Slc75a1,
Slco2a1, Smc4, Snai1, Acat2, Sparcl1, Spry1, Spry3, Stag1, Stag3, Stambpl1, Stat5b, Stk40, Stx17, Stxbp6, Sub1, Syde1, Synpo, Tacc1, Tbx2, Tfdp2, Tgfb1i1, Thnsl2, Tipin, Tmed8, Tmem216,
Tnfaip8, Tns2, Tpd52l1, Trim68, Trip6, Trnau1ap, Tro, Tsen15, Tshz2, Tubd1, Tubg2, Uimc1, Urod, Vash2, Vcan, Yap1, Yes1, Zfhx4, Zfp105, Zfp385b, Zfp704, Zfp948, Zfp949, Zfyve16, Zhx1

Down-regulated or lower (250):
2310061I04Rik Abca2 Acp3 Actg1 Adam15 Adam8 Adamts2 Adamtsl1 Adgra1 Adgrg5 Adi1 Agl Ankrd33b Anxa8 Ap3m2 Apbb2 Apobr Apol7a Apol9a Apol9b Arel1 Dok1 Aspa Aspn Atp6v0a2
Atp6v0c-ps2 Atp6v0e2 Azin2 Bcl2 Bicd2 C1qtnf3 C5ar1 Ca5b Cacna1a Calu Cavin4 Cbx3-ps6 Ccdc88b Cd274 Cd9 Cdh23 Cdk6 Celsr2 Cemip Cfp Chml Chrnb1 Chst3 Cib1 Cldn12
Clip4 Cma2 Cnnm4 Cntnap4 Col4a5 Cpxm2 Creld1 Cthrc1 Cttnbp2nl Cx3cl1 Cxcl10 Cxcr6 Cyp2b13 Cyp2b27-ps Dagla Defb52 Dmpk Dock8 Dpys Eif4g2 Elfn1 Emp2 Entrep2 Epb41l4a Ephb6
Ermp1 Evi5 Fam181b Fcer1a Fcrlb Fgd3 Fgr Fibin Flnb Flt1 Fmnl1 Fndc1 Frmpd3 G3bp2 Galnt17 Rgs16 Gdpd5 Gm15854 Gm18445 Gm8399 Gnptab Golph3 Gpd2 Gpr137b Grpr
H2ac25 H2bc21 H2bc4 H2bc6 H3c14 H4c9 Haus2 Hes6 Hsd17b7 Hsd3b7 Hspa4l Hyal1 Ifi204 Ift52 Il1rn Isg15 Itga7 Itgax Itgb5 Itsn2 Jkamp Jph2 Kcnj15 Kif3c Klhl1
Klra1 Klra4 Lfng Lrp11 Lrsam1 Lsp1 Fez1 Map1b Mapk6 Marchf9 Mbtps2 Mcpt1 Mcpt2 Mcpt8 Mcpt9 Mfap3l Mfap5 Mia3 Mmp10 Mmp12 Mmp13 Moxd1 Mpo Mpv17l2 Msr1
Msra Myl6b Naa11 Nat8l Ngp Nherf1 Nipa1 Nipa2 Nipsnap3b Nos2 Ntn4 Nudt11 Nwd1 Nyap1 Odaph Olfm4 Osbpl3 Pacc1 Pcdh8 Pcdhb16 Pcdhb17 Pcdhb18 Pcdhga1 Pgam1-ps2 Pik3cb
Plbd1 Plekhb2 Plekho1 Ppp1r1a Prkar2b Prmt2 Pstpip1 Ptp4a1 Rb1 Reg3g Reln Retnlg Rgs20 Rnf141 Rrm2b Rsad2 S100a8 S100a9 Sap30 Sapcd1 Scrn1 Sfrp2 Sft2d2 Sh3bp2 Sirpb1c
Slc25a25 Slc25a30 Slc29a3 Slc45a4 Slc48a1 Slc4a2 Slit3 Smoc2 Soat1 Socs2 Sox3 Spata13 Spcs3 Speer4d Ston2 Sun1 Swap70 Sytl2 Taldo1 Tbc1d2 Tmem170b Tmem171 Tmem33 Tmem38a Tmem63b
Tmod1 Tomm22 Tor3a Tpcn1 Trbc2 Trem1 Trpa1 Tspan18 Ttll7 Tubb2b Txlnb Ube2w Uchl1 Uprt Usp18 Ust Wnt9a Zbtb43 Zbtb7b Zdhhc12 Zdhhc24 Zeb2 Zfp2 Zfp219 Zmynd15

Set: Ezh2 Knockdown High-Grade Glioma GSE63853 1
Study: GSE63853
